# CPC009 MCF7 6H-BRD-K18726304-10.0

Organism: Homo sapiens
Source: Enrichr library LINCS L1000 Chem Pert
Set type: genes differentially expressed after treatment with a drug or compound
Resource: https://clue.io/

Up-regulated or higher (87):
TLCD3A, WASHC4, ITGB3BP, DDR1, BCL6, ACTB, ADAP2, ABCC8, APOA1, BBIP1, ELP4, PROM1, PODXL, PRRC2C, GABRA6, MAT2A, DOCK9, FUT9, HYMAI, FRS2, GPER1, ALG12, ZNF821, LAMP5, AKR1C1,
CREM, CASP6, BBS4, DR1, FAM53B, EHD3, SH3BP5, IQGAP1, BET1, CYP2A6, COL2A1, CCDC7, ANO2, HRC, RAB3GAP2, HNRNPDL, PCNX4, ATP2B3, ATRX, KRT5, CYLD, COPS8, C2CD2L, CDC45, IFNA14,
GPAA1, PRPF18, GYPA, ENDOU, FOSL2, MYC, BOP1, PTPRF, DCAF7, GOLGA1, KLRC3, ZNF79, CCND3, CD4, CASP10, BMP4, WASHC3, CLASP2, ITFG1, ARID4A, GLI2, H2BC8, ARG2, CEP135, ATP2A3,
ITIH4, NMT1, PRR14, PLCB3, CRLF1, RFC5, AICDA, KCNK1, ATP2B1, GRN, EPAS1, UBQLN2

Down-regulated or lower (67):
ACAA1, ACTL7A, ADCY2, ADGRG1, ANKRD36BP2, AP3S2, APBB2, ARHGAP35, ARHGDIA, ARRB2, ATP2A3, ATP6V0E1, BBIP1, BLNK, BTF3P11, CALM1, CASKIN2, CCNB2, CCR4, CD81, CDK7, CEP104, CEP57, CETN3, CLN3,
CRISP3, CYLD, DCAF11, DDX27, DICER1, DNASE2, DUSP6, DYRK4, EGFR, EI24, EPB41L3, ERG28, ERGIC3, ERVMER34-1, EXTL3, GDAP2, GPD2, GPR37L1, HCG4, HESX1, HOXA10, IKZF1, IL16, IPO13, KIF14,
LRRC15, NALF2, NRAS, NUSAP1, RECK, RETREG2, RGS10, SMNDC1, STAT5B, STK17A, SYNE2, TFDP1, TLE6, UFM1, USP14, XPNPEP2, ZNF586
